Organism: Homo sapiens
Source: Enrichr library LINCS L1000 Chem Pert
Set type: genes differentially expressed after treatment with a drug or compound
Resource: https://clue.io/

Up-regulated or higher (44):
YWHAE, DNTTIP2, GOSR1, ETF1, EAF2, RAB11FIP2, PTMA, NRSN2, ZNF287, ANKRD26, AHCYL2, HEY1, NFATC3, LSM14A, LDLRAP1, LMF2, CRIPT, CEP104, ATP6V0A2, CDC14A, GFAP, CRYBG2, ADGRE5, STX1A, TFDP1,
DCUN1D4, ATP9A, GDI2, NALF2, CNOT6, IDH2, AAK1, RMC1, LAMA4, PWP1, CFAP68, ACTL8, GNRHR, DHRS12, XPO7, CYP2E1, EIF4B, KERA, CYP3A43

Down-regulated or lower (75):
HTATSF1, DMWD, SH3BP5, HOMER2, TBX5, XBP1, ARHGAP33, COG7, NR3C1, HLF, AVP, KCNA6, ALDOA, CARMIL1, GATA3, ART1, APBA1, PTK2B, EPS8L1, CASC3, RBPMS, DKK3, CTDP1, FXYD7, BGN,
AMDHD2, DPYSL4, TBC1D1, GNAS, IDE, CCR9, ELK4, DSP, AGK, ARIH1, GJB3, JPT2, EIF4E2, CACNB2, CD8B, FDFT1, ITGA2B, CMAS, EPOR, ARMC9, GTF2E2, WWC2, EN1, BTD, CHPF2,
PAX8, TBPL1, ALDH9A1, DPYD, AKR1C1, ARMC1, SLC14A2, PTPRF, ATP5F1D, CLEC1B, HS6ST1, ACVRL1, CACFD1, OGFRL1, HAX1, ARHGAP35, FAM149B1, CACNG5, NUDT21, ARHGAP28, WASHC3, DIAPH2-AS1, RAC2, BLTP1, ACSBG1

Gene list: CPC017 A549 6H-tws119-10.0
